Gene set: Tolcapone_COLO 205
Species: Homo sapiens
Database: Harmonizome dataset Tahoe Therapeutics Tahoe 100M Perturbation Atlas
Description: Tolcapone perturbation in COLO 205 cell line (Tahoe Therapeutics)
Set type: drug perturbation
Association: gene-drug perturbation associations by differential expression of gene following drug perturbation
Measurement: gene expression by RNA-seq

Increased expression (100):
LMO7, MACC1, SYNE2, SPTBN1, FOS, SPATA13, EXT1, TMC5, DSCAM, AKAP13, TRIO, EPS8, ARHGEF38, EZR, SMAD3, ZBTB20, FNDC3B, ERBIN, CYP3A5, IGFBP3, MYH9, PHF3, KIF16B, EPSTI1, PLSCR1,
ARIH1, RAD51B, PPP1R15A, TRIM2, MSI2, ZNF292, MYO1E, MBNL2, STS, SPAG9, DNAJC15, BAIAP2L1, ATP11A, GMDS, HIVEP2, OCLN, DUSP10, GRK3, STAT1, ETV6, AFF1, EGLN3, IGF1R, MX1, MGAT5,
JUN, MCU, PADI1, MAML2, FNIP1, FZR1, HNRNPU, CDHR2, RBM47, ITGA6, USP54, SAMD4A, TOX3, VMP1, ARHGAP26, ATXN1, ZHX2, SLC22A23, GOLGB1, FNIP2, PRKCA, GK, CRIM1, FAT1, LRBA,
ZSWIM6, DHFR, DSPP, RHPN2, HUWE1, FOSB, SLK, TUT7, ADIPOR2, PDLIM5, BCLAF1, SCARB1, HNRNPC, RAB7A, EHBP1, SLC2A1, CSTPP1, ELOF1, ATP2B4, MYO5B, MLPH, GAREM1, FNBP4, IGF2BP2, EPHB2

Decreased expression (100):
B2M GAPDH TPT1 HSP90B1 HLA-B PTMA LCN2 IFI6 RPS6 HSPA5 RPL35A FTL RPL23 TMSB10 RPLP1 MT2A C6orf132 PABPC1 RPL34 IFI27 ACTG1 EIF1 RPS19 RPS8 RPL12
PDIA3 RPL31 HLA-C TXNIP PKM S100A10 PERP RUNX1 RPS24 RPLP2 POTEF RHOBTB3 CST3 ELF3 SLC38A1 RPL37A RPLP0 RPL11 GPRC5A RPL28 GNAS GFPT1 YWHAB RNF43 WSB1
LOC112694756 ERO1A RPS3 HMGB1 TOP2A S100A9 HSP90AA1 LDHA RPS21 S100A6 RPS27 RPS13 RPS23 RPL19 RACK1 H3-3B RPL26 RPS14 DSTN WDR45B KPNB1 RPS25 RPL36 NRIP1 UQCRB
RPL32 RPL38 RPL7A RPS29 VIM RPL37 DIAPH3 XAF1 RPL30 MKI67 IFITM3 NDRG1 RPL9 PRRC2C IER3 BPTF CSTB ENO1 RPL27A LY6E RPS11 NUCKS1 CALR RPS4X RPL36A
